Set: U1 Snrna Overexpression Neurons GSE124951 1
Species: Homo sapiens
Database: Enrichr library RNAseq Automatic GEO Signatures Human
Study: GSE124951
Set type: genes differentially expressed between conditions of a GEO RNA-seq study

Up-regulated or higher (250):
ABCA1, ABHD2, ABI3, AC027612.6, ADAM19, ADAMTS14, ADAMTSL1, ADARB1, ADGRG1, ADORA2B, ALCAM, AMD1, AMPD2, ANGPT2, ANKH, ANPEP, AQP3, ARAP3, ARG2, ARHGAP24, ATP1B3, ATP2B4, BTN2A1, BZW2, C11orf96,
C6orf132, CAMSAP1, CAP2, CAVIN2, CCDC149, CCDC3, CCDC80, CCT7, CD44, CD68, CDH13, CGNL1, CHD3, COL13A1, COL24A1, COTL1, CSRNP1, CTNNBL1, CTSB, CYP27C1, DAP, DAXX, DDB2, DIAPH1, DPYSL2,
ECSCR, EFHD2, EFR3B, EME2, ENC1, ENDOD1, ENG, ENOX1, ENTR1, EPHA2, EPS8, EVA1A, F2RL1, FABP5, FABP5P7, FAM89B, FARP1, FAT1, FCHSD1, FERMT1, FHL3, FJX1, FKBP14, FLNC, FLT1,
FMNL3, FOXC2, FSCN1, FURIN, FXYD5, FZD7, G0S2, GADD45GIP1, GATA6, GDF11, GDNF, GEM, GLIPR1, GPER1, GPR176, GPR68, GRIP2, GYS1, H4C15, HES1, HK1, HMGA2, HOMER3, ID1, ID3,
IFRD2, IL11, ISG15, ITGA1, ITGA10, ITGA5, ITGB1P1, ITPR2, JCAD, KCNA1, KCNJ15, KCNQ4, KCTD15, KIAA1549L, KIF21B, KIF3C, KIFC3, KLHL4, LAMB3, LARP6, LCTL, LDHA, LGR4, LOX, LPCAT3,
LRRC17, LRRFIP1, LTBP1, LXN, MAGI1, MARCKSL1, MAST4, MDN1, MEDAG, MEIS2, MFAP2, MFAP5, MGAT5, MGAT5B, MICALL1, MMP16, MMP28, MPP3, MRPS6, MSN, MSRB3, MYO1D, MYO9B, NAV1, NAV3,
NDRG1, NDST1, NECTIN1, NEK7, NES, NET1, NME1, NOC2L, NOL4L, NOL6, NOTCH1, NOTCH3, OSMR, PAICS, PAPSS2, PCDH9, PCDHGC5, PDCD11, PDGFRA, PEAR1, PFKFB3, PHLDA3, PLAT, PLAUR, PLEKHO1,
PLPPR4, PNPLA6, POLR3A, POSTN, PPIF, PPM1F, PRAG1, PRMT1, PRMT5, PROCR, PTGES, PTHLH, QPCT, RALB, RAP2B, RASSF3, RASSF8, RGPD6, RHOJ, RNF145, RP11-566K11.2, RP5-1187M17.10, RSU1, S100A10, SCD,
SCUBE3, SIPA1L1, SLC30A1, SLC35E4, SLC38A5, SLC6A6, SMAD7, SMIM3, SMTN, SOBP, SOD3, SOX9, SPATS2L, SPRED3, SPTBN1, SREBF1, SRM, SRRT, ST6GALNAC4, STK17A, STX1A, STX1B, SURF6, SYDE1, SYT11,
TAGLN, TAGLN2, TBC1D1, TEAD2, TEAD4, TEK, TFEB, TIAM1, TMEM164, TNFAIP6, TNFSF15, TOMM40, TREH, TRIM5, TRIP10, TUBA1A, TUBA1B, TUBB3, UPF2, VASP, VEGFC, XG, ZNF354B, ZNF703, ZPR1

Down-regulated or lower (250):
ZDHHC23 HS6ST2 B4GALT1 CTSH ZNF706 ATP1B1 ZBTB46 TENM2 FBXO32 OSBPL5 NUDT14 DBP ABCA2 CCND3 FTL PAN2 PLA2G4C SMCO3 SCN5A HAVCR2 CPNE4 RGS11 FNIP1 MGAT4C OR2C3
PLXDC2 FAM107A MYBPC2 UBE2L6 TSC22D3 SLC35F1 SPEF2 TXLNB ABCA6 CMTM4 LAMP3 SLC38A6 IL34 CFAP70 ERV3-1 UBA7 MEGF9 RP11-574F21.3 CTSO MST1 ARHGAP4 IL1R1 RAB39B CD24 L1CAM
FAM110C ENPP5 NEO1 ANKRD10 KDM6B DGLUCY ORAI3 KLRK1 SLCO2B1 GBE1 CCNG2 STYXL2 ARRDC3 RASSF6 HMGN2 S100A3 TXLNGY FKBP5 SLC16A5 DOCK9 MAN1C1 BDH2 IP6K3 ZNF117 CMTM3
SLC43A2 BTN3A1 CLEC3B SAT2 PIP4P1 MSR1 OGDHL GNPDA1 KLF13 OLFML2A CP KLRC4-KLRK1 HAND2 GPNMB TK2 ALDH3B1 ANTXR1 COL19A1 NCAM1 RRAGB NHLRC3 UNC5D ALDH4A1 CD34 TP53INP2
ACKR3 KLF9 SLF2 LCNL1 TMEM86A WEE1 LAGE3 LDLRAP1 PTGDS DPP7 SLC46A3 DDIT4 STK17B EPB41 MCF2L TFRC SERPINI1 SLC16A14 KLHL24 SIAE RGL1 CCDC150 P2RX6 SYNGR2 NEMP1
SLC12A7 TCN2 SLC38A1 VEGFD SPOCK2 KCNK15 B3GALNT1 TMEM106B WNT11 ABCA5 FAM111A LRP3 HEXA SLC66A3 TP53I13 TMEM258 FAM43B HMGCS1 ASS1 CPT1A CCN5 XXBAC-BCX105D18.9 IFI30 JMY CRACD
KCNS3 AC010970.2 ITIH4 ACVR1C ADA SUSD2 UAP1L1 PELI2 TLCD2 SERINC5 SDK1 CASP1 RFTN1 HTR2B TTC12 CEACAM1 CXCL14 NOL3 PTGDR2 DUT ABCA9 FTH1 FN3K SULT1C2 ACVR2A
TWSG1 ARVCF WSB1 TAPBPL SMIM11B FLCN KLRC4 CILP GALNT18 EMID1 ZSWIM4 KLHL41 ANGPT1 GLMP SOX3 SAMD12 SH3GLB2 MYEF2 LRRN2 SDC3 AC009950.1 SSH3 ALOX5 MAP1LC3A MTUS1
TP53I11 SNTA1 TPP1 BTBD8 SGK1 LGR5 MOSPD2 TM7SF2 TIGD2 ERMP1 STEAP4 IL32 SPATA20 PLEKHS1 HSD17B8 AMDHD2 CTSL FECH MMP11 RUFY3 SERTM1 SCPEP1 RAB4B-EGLN2 KLF10 SLC26A11
KNDC1 IFI35 NEU1 FLYWCH2 APBB3 ASAH1 DNPEP PLA2G6 APOE CARD16 C1RL GCA WBP1 SMAD1 FZD5 ABHD14B PCDH20 ABCA3 IGFBP5 ABCA7 RERG SLC25A29 APOL6 SERPINA1 METRN
